# BRD-K83778500_AT-CSC-18 BRD-K01121114_A375_6.0_h_10.0_um

Organism: Homo sapiens
Source: Harmonizome dataset LINCS L1000 CMAP Signatures of Differentially Expressed Genes for Small Molecules
Set type: small molecule perturbation
Association: gene-small molecule associations by differential expression of gene following small molecule perturbation
Measurement: gene expression by L1000 assay

Increased expression (18):
1060P11.3, ADM, ALOX5AP, CA12, CD69, CITED2, CLU, DUSP22, H2AC25, IMPDH2, MAP3K8, P4HTM, PROM1, RAB25, RAMP1, SESN1, SNX11, TRIP6

Decreased expression (16):
- A2M (alpha-2-macroglobulin)
- ADGRG6 (adhesion G protein-coupled receptor G6)
- C7 (complement C7)
- CPE (carboxypeptidase E)
- CXCL9 (C-X-C motif chemokine ligand 9)
- CYP27B1 (cytochrome P450 family 27 subfamily B member 1)
- FABP7 (fatty acid binding protein 7)
- HK2 (hexokinase 2)
- MARCKSL1 (MARCKS like 1)
- MICAL2 (microtubule associated monooxygenase, calponin and LIM domain containing 2)
- SCGB1D2 (secretoglobin family 1D member 2)
- SERINC5 (serine incorporator 5)
- SERPINB5 (serpin family B member 5)
- SPINK1 (serine peptidase inhibitor Kazal type 1)
- THBS1 (thrombospondin 1)
- TIPARP (TCDD inducible poly(ADP-ribose) polymerase)
